GSE138252 HeartFailure Hs LeftAtrium
Homo sapiens, Enrichr library Diabetes Perturbations GEO 2022

Study: GSE138252
Set type: genes differentially expressed in disease samples or models against controls
Resource: https://appyters.maayanlab.cloud/#/Gene_Expression_T2D_Signatures

Up-regulated or higher (166):
ABCA10, ACSM5, ACVR1C, ADH1A, ADH1B, ADRA2A, ANKRD20A1, APBB1IP, APOBEC3B, APOD, ATP6V1E2, BLNK, BMP5, C1QL3, C4B_2, CACNA1E, CCDC112, CCDC15, CCT6B, CDKN2B, CEBPA, CFAP57, CFHR1, CIDEA, CIDEC,
CKMT1B, CLDN18, CNTNAP3B, CX3CR1, DACH1, DGAT2, DIRAS2, DOK3, DTL, DTX4, EEF1E1, ELAVL4, EMID1, ENDOG, F13A1, FABP4, FABP5, FASN, FCGBP, FCN3, FER1L6, FHL5, FOXG1, FOXS1, G0S2,
GAS2L2, GATA5, GLYAT, GNG10, GPD1, GRXCR2, GSTM1, GUCY1A2, HENMT1, HEPACAM, HIGD1B, HLA-DRB3, HLX, HMGCS2, HOXA1, HOXA2, HOXA3, HOXA4, HOXA5, HOXB3, IL20RA, KHK, KITLG, KLHL32, KRABD1,
KRTAP12-2, LGALS12, LHX6, LILRB3, LIPE, LRFN1, LRGUK, LRP1B, LRRC14B, LRRC70, LRRIQ1, LRTM3, LVRN, LZTFL1, MEI4, MEOX2, MGARP, MKI67, MKX, MLXIPL, MNDA, MUC15, MUC22, MZT1, NCAPG,
NCAPH, NDUFC2-KCTD14, NFXL1, NPIPA8, NPY1R, NRROS, PCDH18, PCK1, PDCD1, PFKFB1, PGA4, PHACTR3, PIWIL1, PLIN1, POTEG, POTEM, PRAMEF1, PRTG, PSAT1, PTGDR, PTGFR, RAD9A, RGS5, RGS9BP, RHOXF2,
RNASE2, RNF113B, ROPN1, RUMY3, SAA1, SAA2, SERPINI2, SERTAD4, SGK2, SHOX2, SIX1, SLC22A3, SLC38A6, SLC45A3, SOX10, SPATA22, SPATA4, SPDYE6, STEAP1B, STMN2, SYCP2, TACR3, TBC1D3, TBC1D3C, TBC1D3D,
TBX2, TET1, THRSP, TICAM2, TMEM178A, TMPRSS7, TOP2A, TVP23C-CDRT4, TYMS, UGT2B4, USP17L23, VIP, VIT, WDR49, ZNF138, ZNF709
